# Epitiostanol

Organism: Homo sapiens
Source: Enrichr library LINCS L1000 Chem Pert Consensus Sigs
Set type: genes differentially expressed after treatment with a drug or compound
Resource: https://maayanlab.cloud/sigcom-lincs/#/Download

Up-regulated or higher (248):
ACADL, ACTL6A, ACTN1, ADAMTS1, ADI1, AK4, ALDH1A2, ANXA6, AP2M1, APEX1, APMAP, APOBEC3B, AR, ARHGAP22, ARHGAP6, ARPC1A, ASAP2, ATAD2, BCL6, BRCA1, C1S, CALML5, CCDC47, CCNA2, CCNB1IP1,
CCND2, CCNE2, CCNF, CD200, CD40, CD93, CDC20, CDCA4, CEBPZ, CENPU, CEP55, CHI3L1, CNOT7, CRNKL1, CSDE1, CSF2RA, CSGALNACT1, CTPS1, CXCL10, CXCL11, CXCL12, CXCL2, CXCL9, CYP2J2, DAXX,
DCK, DCUN1D4, DDX1, DEPP1, DIO1, DKC1, DLST, DMXL2, DNAJC9, DNM1L, DPYD, DTL, DUT, E2F2, ECHDC2, EDN3, EEF2, EIF4A1, EIF4B, ELP5, ENPEP, EPHB2, EREG, ERGIC2, ESD,
EYA2, EYA4, FABP6, FABP7, FADS1, FAM216A, FANCI, FANCL, FAR2, FEN1, FKBP1A, FMO3, FN1, FXYD6, G6PD, GALNT14, GANAB, GAPDH, GGH, GINS1, GNA11, GNAQ, GNAS, GRWD1, GSDME,
GTF2H4, HDGFL3, HHEX, HIPK3, HIRA, HOXA10, HPCAL1, HSP90AA1, IFI44, IFI44L, IGFBP2, IGFBP5, IGLL1, IL13RA2, IL32, IMPDH2, INHBA, IRAK3, KIF15, KLHL2, KMO, KRT14, KRT7, KYNU, LAMP3,
LAP3, LCP2, LMNB1, LPAR6, LRRC17, MAGEA12, MAGEA3, MAGEA4, MAGEA6, MAGEC2, MCAM, MCM10, MCM2, MCM3, MCM6, MELK, MEOX2, MGP, MMP9, MYLK, NASP, NETO2, NFIB, NOP16, NOTCH3,
NPL, NR2F1, NREP, NT5E, NUCKS1, NUP85, NUSAP1, ORC1, OXA1L, PACSIN3, PAFAH1B1, PCLAF, PCNA, PDAP1, PDLIM4, PGAP3, PHB2, PIGB, PIK3R3, PLAT, PLEKHA1, PLOD2, PLPP3, PON3, POU4F1,
PRAME, PRC1, PRMT1, PRPF19, PRTN3, PSIP1, QPCT, RACGAP1, RAD23B, RARRES1, RASA1, RBM3, RBM34, RBPJ, RFC2, RFC3, RFC4, RFTN1, RHOBTB3, RNF128, RNF130, RPS4Y1, RPS5, RRM1, RRM2,
SALL1, SERHL2, SERPINB2, SERPINB3, SFRP1, SIX2, SLC17A3, SLC33A1, SLC6A15, SMAD1, SNRPB, SOBP, SOX11, SPARCL1, SRSF1, STUB1, SUPT16H, SVIL, TARBP1, TBL1X, TBXA2R, TCTA, TGM2, TLR4, TMEM132A,
TMEM158, TNC, TNFAIP6, TNS1, TOP1, TOP2A, TPX2, TRIB2, TRIP13, TRIP6, TRMT5, TSPYL5, TUBB, TYMS, UGP2, USP13, VCAM1, VEGFA, WT1, XRCC5, YME1L1, ZNF146, ZWINT

Down-regulated or lower (246):
ABCG1, ACKR3, ADA, ADAM28, ADGRG2, ADH5, ADIRF, AGR2, AHNAK2, AKR1B10, AKR1C1, AKR1C2, AKR1C3, ALOX5, AMIGO2, ANXA4, ANXA5, APOL2, AQP1, ATP8B1, ATP9A, BHLHE41, BIK, BLNK, BMP6,
BPHL, BTG2, CASP10, CCN2, CD55, CDH17, CDKN1A, CEMIP, CHAC1, CILP, CLEC2B, CLU, COL10A1, COLEC12, COMP, CPA3, CRIP1, CTSE, CX3CR1, CXCL14, CYB5R1, CYBA, CYP3A5, CYTIP, DAPK1,
DCN, DKK1, DLK1, DNAJC6, DPP4, DSP, DTX4, DUSP2, EAF2, ECM1, ELF3, ENPP1, EPCAM, EZR, F2RL1, F3, FAIM, FBLN1, FBXW12, FERMT1, FGFR3, FLRT3, FOXF2, FUT8, GAD1,
GADD45A, GATA2, GBP2, GCNT3, GMDS, GOLPH3L, GPC3, GPM6B, GPX2, GSTM3, GSTP1, HAUS2, HIC2, HMGCS2, HOXA5, HOXB6, HOXB7, HOXC6, HOXD1, HPGD, HSD17B2, HSPG2, ID1, ID2, IER5,
IGF2BP3, IGFBP6, IKZF1, IL1R1, INA, ITGB4, ITM2C, JMJD6, JUNB, KIF13B, KLF10, KRT19, KRT20, KRT23, L1CAM, LAMP5, LGALS4, LOX, LPL, MAN2B1, MAP7, MAST2, MATN2, MBOAT7, MBP,
MDK, MFAP3L, MMP3, MMP7, MN1, MYO6, MYRF, NEDD9, NEFH, NFATC3, NFKBIE, NPIPB3, NTRK2, NXN, OPHN1, PELI1, PERP, PFDN4, PFKFB3, PFKL, PHLDA3, PKP2, PLA2G2A, PLAC8, PLCG2,
PLLP, PLPPR4, PLXNC1, PPBP, PPL, PROM1, PSG5, PSMD4, PTCH1, PTGS2, PTPRN2, PYCARD, RAB11FIP1, RAB40B, RABAC1, RAI2, RBKS, RBP4, REEP1, RGS2, RIMBP2, RPA3, RTN2, S100A10, S100A4,
SCD5, SCGB1A1, SCGB1D2, SCGB2A1, SCUBE2, SDC1, SERPINA1, SERTAD3, SH2B2, SIK1, SIRT3, SLC12A2, SLC1A1, SLC1A5, SLC30A1, SLC38A1, SLC44A4, SLC7A5, SOX17, SPINK1, SPON1, SPP1, SRC, SRGN, SSBP2,
SST, STMN2, SUPV3L1, SUSD4, SYT1, TAC1, TBC1D8, TBC1D9, TCTN2, TENT5C, TFF2, TGFBR2, THBS4, TIAM1, TIMP2, TM4SF4, TMC5, TMEM100, TMPRSS4, TNFRSF21, TOB1, TOX3, TPBG, TPSAB1, TPSB2,
TRIM29, TSPAN13, TSPAN3, TSPAN8, TTC39A, TTR, TUBB2A, TUBB2B, TUFT1, TXNIP, UPK1B, VAV3, VTCN1, YPEL5, ZBTB43, ZHX2, ZMAT3, ZNF160, ZNF329, ZNF586, ZNF721
